CPC006 HEPG2 6H-thioridazine hydrochloride-10.0
Homo sapiens, Enrichr library LINCS L1000 Chem Pert

Set type: genes differentially expressed after treatment with a drug or compound
Resource: https://clue.io/

Up-regulated or higher (37):
ABI2, ADCY3, ADH5, AK2, ARHGEF18, ARHGEF6, BRD3OS, C6orf62, CDC25B, CDC42, CDH3, CHRDL1, CLCN7, CLPX, DPP3, DUSP22, EBP, FGFR4, G6PC2, HCCS, HSD17B10, HSPH1, INF2, LSM14A, MARS1,
NAXD, NPHP4, NPRL3, NUP62, PGRMC1, PODNL1, PTMA, PTPRJ, RHOV, SEC61A2, SIGLEC8, SPICE1

Down-regulated or lower (23):
PNLIPRP1 ZSCAN12 ZYX AGXT C2 AQP1 LOC644450 BZW1 IL16 CARMIL1 PRKCD FAM234B FUBP1 PDE4DIP PHC1 IGFALS LDAH FOSL1 DPY19L2P2 ATXN7L1 ITGA2B BNC2 HAUS7
